# 1Α 25 Oh 2D3 GSE162856 1

Organism: Homo sapiens
Source: Enrichr library RNAseq Automatic GEO Signatures Human
Set type: genes differentially expressed between conditions of a GEO RNA-seq study

Up-regulated or higher (250):
KCNJ2, RPL12P14, RNF144A, PLCXD1, TNFRSF21, RNF24, BAHD1, DIO3, SCNN1B, TNFRSF1B, EEF2K, STEAP1, ZBTB47, TPPP, UGP2, ALDH1A3, SOX7, ANKS6, DUSP14, SLC19A3, MPZL3, SMPD3, CD58, PPFIBP2, RBM24,
TRIM16, NHEJ1, DAGLB, EDN3, SLC16A1, TGFBR3, GPRC5A, TSTD2, SERPINB5, GRK3, MYZAP, KCTD4, PPP1R14D, SYNE3, CIPC, DMD, MAX, CCNYL1, MEP1B, PPARG, SMAD7, RIPK4, ZER1, RHOBTB1, DOLPP1,
CTDSP2, BHLHE41, CDK20, GAS2L3, PHF13, MLXIP, CCL28, PROM1, UBE2B, CCDC88C, CNPPD1, SLC2A12, PNMA1, OTUD1, RSAD2, PLA2G12B, SLC31A2, OSBPL1A, ESPL1, MAP2K6, CABLES1, E2F2, SPRY2, CASP8, TCEAL9,
MYBPC1, UBXN10, EFNA3, CCNY, CNTFR, PLEKHS1, PDK4, CCNE2, GPER1, STK17A, RAB9A, SLC25A42, MINDY1, CXXC5, SOWAHC, SYNPO, CLRN3, MARCKS, ZNRF1, ASAP1, OAS1, AC019109.1, ZBTB7B, NLN, SIPA1L2,
HAUS4, FRMD1, NCBP1, OSBPL7, ESRP1, ZC4H2, NCOA7, MKNK2, ORMDL3, TMEM229B, USP32P2, IGSF9, SLC3A1, C2CD2L, HSD11B2, ZFAND2A, RDH8, TRAF3IP2, CCRL2, PALLD, RCAN1, BNIP5, CREB3L3, SAMD13, PNRC1,
INTS12, C6orf132, PGM1, SPON2, SP6, KIF7, PYGB, PLEKHF2, FLVCR1, EFNA1, GAREM2, SLC16A9, BDKRB2, PRKAB2, GADD45B, CPNE8, KRT80, HTATSF1, CELA3B, OTOP2, SOWAHB, ARRB1, TMEM25, IFIT3, PAG1,
PHAF1, SLC7A7, TOB2, HLA-V, PLPP1, PMM1, SLC39A14, SLC4A4, NTN4, SFN, GNG2, PGAP4, IRS2, SREK1IP1, ARL15, IL18, IFRD1, ARHGAP42, CPNE5, ZNF184, PPL, TTBK1, CDC14A, EPN3, CCN2,
TDRD7, PCK1, C1orf116, HSD3BP2, SESN1, PPP1R3B, ADAP2, KLHDC7A, SORBS1, TMOD1, CDC42EP4, LRRC2, ARL4A, PRR15L, TMEM238L, RALA, SEC22C, TTC22, IRF1, TGFA, ZDHHC18, KCNE3, TRHDE, TMT1B, GJB2,
ADM2, FAM110C, NMT2, AC004980.7, NT5E, ZNF575, TSC22D1, FAM53B, GPR15LG, RAB6B, CA1, TM4SF1, FAM76A, MAP3K8, FFAR4, FZD4, SPINK5, MYO1E, TLE1, CCDC9B, CCNG2, TOE1, ABHD17C, AC098828.3, TGFBR2,
AK4, DAPK1, LHX4, BLCAP, ADM, DENND1A, KCNK5, ABCG1, H1-3, SAV1, GJB3, MRLN, KLF4, DTX4, PDE5A, CCDC6, ST3GAL4, FLVCR2, KCNK1, ANKRD9, P2RY1, CACNB1, NDUFAF6, RNF149, TBC1D9

Down-regulated or lower (250):
ABCA13, ABCB4, ABCC1, ABCC2, AC009014.3, AC243734.1, ACTRT3, ADGRE5, AFAP1L2, AIMP2, AKAP19, ALPI, ANO10, APBB3, APPL2, AREG, ARG2, ARHGAP25, ARHGEF28, ARL2BP, ARTN, ATOSB, ATP2B1, ATP8B4, B3GALNT1,
BIN1, C3orf52, CA12, CA2, CAB39P1, CALCR, CAVIN1, CBX1, CCDC152, CD14, CDC50B, CDON, CDS1, CDYL2, CENPN, CFDP1, CHRFAM7A, CHRM3, CHRNA7, CIMAP3, CLDN2, CORO1C, CPNE2, CPPED1, CSNK1G3,
CTPS1, CYP19A1, CYP24A1, CYP2B6, CYP2B7P, CYP2C8, CYP3A4, CYP3A5, CYSRT1, CYTIP, DAB2, DAG1, DDX20, DDX52, DENND6B, DEPDC1B, DRC10, DYSF, EAF2, ECHDC3, EFL1, EIF3J, ELAPOR2, ENAH, EOLA1,
EPHA2, EPHB4, FAM234A, FBLIM1, FCHO1, FER1L6, FERRY3, FHIP2B, FOCAD, FOXK1, FSTL1, FSTL4, FUT6, FZD8, G3BP2, GEM, GEMIN7, GNAI2, GNGT1, GOLIM4, GPR160, GSR, GYG1, HAS3, HDHD5,
HHLA1, HNF1B, HOXD8, HPS3, HPS5, HRCT1, HSD3B1, HSPA12A, IL1RAP, IQUB, IRF6, IRF8, KAZN, KCNE4, KCNMB4, KCNV1, KLF11, KLK6, KREMEN1, LDLRAP1, LGALS9, LGALS9B, LMO4, LOXL4, LRRC8C,
LYPD5, LYPD6, MACO1, MAD2L1BP, MAN1C1, MAP3K12, MCFD2, MET, MFSD2A, MICAL3, MIPEPP3, MORC4, MTCL2, MYADM, MYO1B, NAA16, NAPEPLD, NEURL3, NFIA, NOX1, NRP2, NSUN6, NT5DC3, OIP5, ONECUT2,
OPHN1, OSR2, PADI3, PARP12, PDE3B, PHF8, PLAC1, PLCB1, PLD1, POLB, PRELID2, PRKG2, PRR5L, PTBP3, PTPRJ, PXDN, RAB11FIP1, RAC2, RASSF10, RELT, RIN3, ROBO1, RP11-515E23.1, RPS6KA3, RYBP,
SAMD12, SAYSD1, SCML1, SCRN3, SDC3, SEC14L1, SEMA3C, SEMA4B, SH3TC1, SIRPA, SLC15A2, SLC27A2, SLC2A4, SLC30A10, SLC35A4, SLC35B4, SLC37A2, SLC4A1, SLC52A1, SLC5A4, SLC60A2, SLC6A12, SLC6A13, SMIM3, SNAPC3,
SNRK, SP100, SPOCK2, SRI, SSX2IP, STAB2, STARD7, STAT3, STIM1, STK3, STK38L, STXBP6, SULF1, SULT1C2, SYTL2, TBC1D1, THSD4, THSD7A, TIMP2, TLDC2, TMEM106B, TMEM125, TMEM131, TMEM164, TNFRSF11A,
TNIP1, TNNI1, TP53I11, TPD52L1, TRAF7, TRIB1, TRPV6, TSKU, TTC7A, TTLL12, UCKL1, UGT1A1, UGT1A3, UGT1A4, UGT1A5, VWA3B, WDR55, WDR72, XYLT1, ZBTB7C, ZFPM1, ZNF296, ZNF469, ZNF512B, ZNF703

Study: GSE162856
